# TAK-285

Organism: Homo sapiens
Source: Enrichr library LINCS L1000 Chem Pert Consensus Sigs
Set type: genes differentially expressed after treatment with a drug or compound
Resource: https://maayanlab.cloud/sigcom-lincs/#/Download

Up-regulated or higher (244):
A2M, ABAT, ACADVL, ADCY1, ADO, AEBP1, AKR1C2, ALDH5A1, ALMS1, ANGPTL2, ANKRD11, AOC3, AQP3, ARG2, ARHGEF4, ARHGEF7, ASPN, ATP1A2, ATP2A2, ATP2A3, ATP8B1, AUTS2, AZU1, BAHCC1, BCOR,
BGN, BHLHE41, BICC1, C2CD5, C7, CAD, CASD1, CCN3, CCNB2, CD36, CDC7, CDKN1B, CFB, CFD, CHAC1, CHST15, CLGN, COL14A1, COL16A1, COL3A1, COL9A3, CPT1A, CRISP3, CRISPLD2, CYFIP2,
DCN, DDAH1, DDR2, DDX11, DEGS1, DIP2C, DIPK1A, DKK3, DLK1, DNMT1, DTL, EEF1A2, EGFL6, EHD3, ELAC2, ELOVL4, ERBB3, EXOC7, EXT1, FABP4, FAM13B, FASN, FBLN1, FBXL14, FBXW12,
FHOD3, FN1, FOXN3, FRZB, FUT1, FUT9, G0S2, GALNT14, GNAS, GNG11, GOLGA8A, GOLGA8H, GPER1, GREB1, GREM1, GSTM3, HDAC4, HERC2, HMGN3, HNRNPA3, HOXA5, HOXB2, HSPA1A, HSPA8, IFIT1,
IGF1, IGF1R, IGHMBP2, IMMT, IRF9, ISYNA1, ITGB1BP1, ITSN2, JADE3, JCHAIN, KAZN, KCNK3, KCNS3, KDM5D, KLK2, KLK3, KRT14, L1CAM, LAMP5, LGALS3BP, LPAR2, LPIN1, LRRC41, LUM, LY6E,
LYZ, MAF, MAGED1, MAN2C1, MAPK8IP3, MCM7, MDK, METRN, MFAP4, MICAL1, MME, MMP2, MN1, MSLN, MSMB, MTCL1, MYH10, MYH11, MYLK, NEFH, NETO2, NID1, NINL, NOTCH2NLA, NPIPA1,
NVL, OAS1, OGN, PAFAH1B1, PARP12, PAX5, PBX3, PCCB, PCLO, PDE10A, PEG10, PER3, PHTF2, PIEZO2, PIK3C2B, PIK3CD, PKD2, PLEKHA5, PLN, PLXNA1, PLXND1, POU2AF1, PPT2, PRKCZ, PRKDC,
PRUNE2, PTGIS, PTP4A3, QPRT, RAB40B, RAD51AP1, RAG1, RBCK1, RCAN2, RDH14, RET, RFNG, RGS5, RPS4Y1, RTN1, RTN2, SCGB2A1, SCUBE2, SDC1, SDHA, SEMA3C, SEMA5A, SEMA6A, SIRT3, SLC1A4,
SLC20A1, SLC30A1, SLC35E2B, SLC3A1, SLC6A8, SLCO4A1, SLIT2, SMTN, SORBS1, SPARC, SPARCL1, SPATA20, SPG7, SPINK1, SST, STC2, STK10, STK39, SUPV3L1, SV2C, SYNE2, SYNM, TACC2, TARDBP, TCFL5,
TENT4A, THAP11, THBS2, TMCC1, TMT1A, TNK2, TNS1, TRIM22, TSC2, TXLNA, UCP2, USP7, VAMP1, VPS13C, WDR45, WFDC1, ZBED5, ZNF160, ZNF395

Down-regulated or lower (246):
SAT1, CLDN8, CLCA4, CLIC1, HP, MARCO, PPID, RARRES1, ANXA1, TGFBI, NEBL, DKK1, UCHL1, SPINK2, SERPINB2, CTSH, BCL2A1, KRT8, UGCG, TFF3, TXN, ME2, TMEM158, SDC2, ARID5B,
TFPI, F2RL1, SSX1, PALLD, PLA2G2A, CAPG, TRIP10, CD163, CDC42, CAPZB, HPGDS, REEP5, MAPK6, PON3, TFF1, AK4, SLC1A1, B3GNT2, MT1G, UBE2S, CCN1, APOC3, RAC2, AREG, CXCL5,
PTX3, RAB25, SERPINB6, FOLR1, CLCA1, KLF6, RSL24D1, CXADR, LTF, BLVRB, AQP4, PLAC8, EZR, SATB2, CCL20, MDFIC, FAM171A1, IGFBP2, DEFA5, NDRG1, GADD45B, LRBA, CD86, GALNT12, LGALS1,
SPP1, TRAF1, TACSTD2, SLC7A7, LCK, CD300A, SERPINB5, WDR1, S100A9, KRT19, STOM, ANXA3, COMMD10, SERPINA3, ATF3, PLIN3, EDN3, FCGBP, CAPNS1, DHRS9, RGS10, MMP12, E2F2, IL32, EMX2,
ARPP19, RBP1, TNC, MS4A4A, CHI3L2, CHI3L1, PLOD2, REG1B, EMP3, TUBB2A, CLDN7, RAB5C, ACTB, HOPX, KYNU, PLS1, DRC9, CD59, F3, NPR3, HPD, SERPING1, EFEMP1, PHLDA2, GSTO1,
ITGB3, POLD4, CLEC5A, NEDD9, LYN, S100A10, CXCL10, TPD52L1, CXCL8, ALOX5AP, CXCL3, RAB32, CHL1, CITED2, FOXG1, CNR1, CHMP5, CSRP1, LMO4, LCP1, CD48, ALDH1A2, SPINK4, EPB41L4B, CEACAM6,
DDAH2, RHOC, SLN, ELL2, MT1E, QDPR, GLIPR1, APOC2, GPRC5A, CARMIL1, GJA1, SLC39A8, RIOK3, COTL1, CRYL1, SPTSSA, NPM3, GATA6, ARPC5, ACSS3, ARHGEF3, DMBT1, BATF3, PSTPIP2, ANXA2,
SCEL, HPGD, VAMP8, AP1M2, EREG, TDRD7, CLDN4, GLUL, CLCN3, VSIG4, NTS, TENT5A, CREM, MALL, ATP6V1G1, SERPINB9, HEBP2, DLST, DIRAS3, NT5E, CNN3, LASP1, PLAUR, FAM107A, SERPINB1,
GATM, S100A8, LAMP3, SRPX2, TM4SF1, ITGB2, GADD45G, IDO1, TSPAN5, SNRPD2, TMOD3, TCIM, CRK, IRF8, DEFA6, MCUB, MAFF, SELL, AIF1, ATP2B1, TPM4, FABP1, SLCO1B3, PTP4A1, SLC7A11,
AP1S1, PSIP1, PRMT1, MAB21L2, RRAS, ABLIM1, PSMB3, RAD23B, CD3E, IL2RG, EMP1, TNFSF10, DUSP5, AGR2, TMOD1, FABP7, RIPK2, AKR1B10, IRF6, TNFRSF12A, THBD
